Organism: Homo sapiens
Source: Harmonizome dataset LINCS L1000 CMAP Chemical Perturbation Consensus Signatures
Set type: small molecule perturbation
Association: gene-small molecule associations by differential expression of gene following small molecule perturbation
Measurement: gene expression by L1000 assay

Increased expression (216):
LGALS8, SLC11A2, PPP4R1, RAP1A, VAPA, BMP1, DNM1, ATP13A3, NAA50, COL7A1, GFPT2, MPRIP, ATMIN, ALS2CL, MAP3K4, HADHB, SUSD6, EHD1, ZNF672, OXSR1, ZNF862, RAB6A, MYL12B, LTA, PPP1CB,
EPB41L2, COL5A1, DPYSL3, CAMSAP2, ASB1, IL32, SOAT2, LBH, THAP12, DVL3, WWC3, RSBN1, MSH6, COL6A1, JAG1, TBC1D13, HDGF, OTUD4, PPFIA1, AREL1, ZBTB18, E2F3, SHOX, ENC1, ADARB1,
CRISP3, SEPTIN7, ACBD3, ZC3H12A, CFL1, WWP2, CLCNKB, TFRC, LZTS3, ZCCHC14, DEK, PPP2R1B, ABCF3, ZBED2, ANKRD49, ITGB2, ST3GAL1, ZNF415, SRF, RGS16, KLK11, DSP, DENND4B, HAS1, ZNF318,
COL1A1, APOA4, USF2, RNF144A, SLC12A8, MAPK1IP1L, SEH1L, CYLD, CFB, PMF1, TCIRG1, ALDH6A1, SBNO2, CLCF1, GALNT10, ALPP, BCL3, KDM2A, PTPRA, SLCO1B3, NPPB, NAB1, CCNI, ZNF532, RHOG,
PRKCI, GBP2, CHRD, ME3, CDH16, HECTD3, BDH1, POGK, LINC00667, SDCBP, LRP5, ANKRD12, GORASP1, MYH10, PLOD2, ACTL6A, PIM1, VAMP4, SLC7A5, BACE1, SLC22A3, EGR3, AP1M2, RALBP1, MTARC1,
APPBP2, TECTA, MTARC2, AP5M1, PPME1, EML3, FBXO7, TENM4, PTPN21, TRIB1, SLC36A1, NR0B2, LCN2, RAB2A, C1orf159, TSKU, MXRA8, ANP32E, LIF, LUZP1, WT1, PHACTR1, IQSEC3, AMOTL2, KLK10,
MPHOSPH10, TBC1D29P, TM9SF2, MXRA5, LAMC2, MRC2, PICALM, TNS2, MBNL1, RBM8A, ICAM3, PSMG1, CFTR, KISS1, P2RY10, HBE1, SERBP1, PI4KB, AMT, FOSB, INTS5, SCUBE3, FOLR2, LGALS14, ALDH9A1,
TIMP4, ADD2, ZNF813, FBRS, MAN1C1, STX6, NUP153, DOCK9, EFCAB14, LINC00652, TRIM17, TBC1D10B, PIP4K2B, PHF10, NUP50, DPP3, GLS, ESRP2, TATDN2, FOXA2, RGS4, ALAS2, GLI3, MMP2, RAC1,
KRT14, PRUNE1, BGN, C6orf62, DIRAS3, ADSS2, EVC, GGA3, PRRC2C, GMNN, LMNA, MAK16, LMO7, PCF11, UBA2, CPSF7

Decreased expression (207):
RAD52, MUC2, KCNMB4, CAPN9, PLA2G10, CAPN6, GDNF, MS4A12, TEX11, H2AC8, OSGEPL1, DDOST, ZKSCAN1, CASP5, OAS1, CALML4, UGP2, TP53TG1, CYP2J2, ZG16, EXO1, CTNND2, SDF2L1, TIAM2, BEST2,
TPSG1, JADE3, KXD1, GLA, PRRG4, ADCYAP1R1, SOSTDC1, GCG, FABP6, CHST5, SEMA6A, SSR4, HYDIN, CTSS, SATB2, SPINK4, PROCR, DNAJC10, EFNA4, PEX7, TXNL4A, ASMTL, TUBGCP4, SLC26A3, HOXB9,
WDR76, TXNDC15, CHP2, MRPL40, DNAJC7, YPEL1, HEY2, ATP6V0A2, SEC61A2, IQCB1, RACK1, SCAND2P, ECI1, ETNK1, UGT2A3, TRNAU1AP, TIGAR, PMM1, PON2, SLC6A14, ATOH1, NUBPL, FCER1A, BORA, AP3S2,
GUCA2B, SDF4, NEMP1, LRRC19, PSPC1, RNF130, LMO2, CD300C, NDUFA7, NDUFAF3, HEY1, ITGA6, GUSBP3, STRN, BRCA2, MX1, DIXDC1, CERS6, INPP5D, GNS, GDE1, DCAKD, EML1, FHL1, XPO4,
ARL14, ZNF189, NDUFA8, UGGT2, PCCB, LIAS, GJC1, ABHD17B, TBCE, PNLIPRP2, ZNF362, EEF1D, TMEM268, PDE8A, CRADD, SEC61B, NEIL3, BCAS1, POT1, ZNF551, PCK2, DLX2, RHOB, IQCH, UNKL,
ZNF271P, CNTN6, GM2A, VAMP5, MBTD1, CYB561D2, KIF18A, SLC35D2, CCDC91, TRIM9, CARD8, HLA-G, CCDC85C, EPHA7, CEP83, RGSL1, PI15, GUCA2A, GTF3C3, NRXN1, PTENP1, ABHD11, DUSP1, ANXA2, PGBD5,
PIGP, BFAR, BARD1, SLC15A3, ARPC1A, SLC2A9, GABPA, CHAD, ADAM10, NANS, GPR4, TFB1M, CMAS, PLAAT2, TUBD1, ATXN2L, DSN1, HERC6, WDR73, PIGG, ISG15, TPH1, PRIM1, GPR37, OLAH,
PIGL, CES3, EDEM2, IFIT1, NUDT9, LARGE1, PLEKHA1, DAD1, GNL3L, PLA2G4A, BRCA1, BLNK, PAM16, POLR2J2, ZNF652, MOB3B, TBXT, CEP152, PTK6, SIRPB1, DCLK2, MT4, PDIA6, NPY2R, FBN2,
PLGRKT, INSL5, CSF1R, ZSCAN5A, ADPGK, TTPAL, SNRNP25

Set: MM77
